Gene set: Klf5 KO mouse GSE9244 sample 580
Species: Mus musculus
Database: Enrichr library Gene Perturbations from GEO
Study: GSE9244
Set type: genes differentially expressed after knockdown, knockout, mutation or overexpression of the named gene
Resource: http://www.ncbi.nlm.nih.gov/geo/

Up-regulated or higher (253):
Ly6a, Eif2s1, Rpl9, Otx2, Eef1e1, Rps13, Mrps24, Rpl31-ps17, Rpl39l, Fnta, Mrpl22, Timm23, Rps24, Rpl22l1, Ckb, Gpx1, Calcoco2, Bloc1s2, Esd, Rpl10a, Psme2, Rps8, LOC100503721, Hspa8, Ywhae,
Rpl36, Rpl35a, Selenoh, Ssr3, Tpm1, Rpl15, Prdx2, Naa20, Selenow, Gm13430, Cpe, Eif2s2, S100a4, Rplp0, Psma5, Rps12, Sar1b, Prdx1, LOC100048552, GM3601, Tpm2, Spp1, 1110059E24Rik, Hmga2, P4hb,
Laptm4a, Eif1, Eif4a1, Tmsb4x, Atp5pd, Rpl17-ps9, Acta2, Rpl27, H2az1, Rbm7, LOC630855, Clic1, Gng10, Anxa5, Ppia, Serpine2, Rpl7a, Pdpn, Gm14419, Gm6788, Gm10269, Timp1, Canx, Serinc1, Actg1,
Ldhb, Psmb3, Ctsd, Gstp1, Snrpe, Xbp1, Cnih1, Rhox5, Itm2b, Mreg, 3930401B19Rik, Rpl38, Set, Serpine1, Rpl7, Pno1, Ecm1, Txndc17, Rack1, Rps10, Xlr4c, Tmem50a, Btf3, Nme2, Rps16-ps2,
Rps15, Zfp600, Dynll1, Klhl13, Jpt1, Ywhaq, Paip2, Cdkn1a, Actr2, Rpl26, Sqstm1, Cstb, Cdh11, Snhg3, Gng11, Sh3bgrl, Eif3e, Calr, Hnrnph1, Cd44, Ccng1, Tpm4, Rps19, Cav1, Rps27a,
Hspa5, Atp5po, Cald1, Coa3, Taf9-ps, Skp1, Tex19.1, Fabp5, 1200015M12Rik, Gm10268, Pomp, Trp53inp1, Psmb6, Ciao2a, Srp14, Lsm5, Rpl35, Tomm20, Ccn2, Gm2897, Rpl19, Ei24, Rpl22, Ptgs2, Fn1,
Xlr3b, Cox4i1, Nptn, Atp5f1b, Rpl34, Tcea1, Gm8203, Tomm5, Psma7, Tma7, Nudcd2, Atp5mk, Lefty2, Fam25a, Bgn, Rpl31-ps12, Pdcd10, Uqcrc2, Rpl32, Vbp1, Igfbp2, Tceal9, Psmd14, Gsn, H19,
S100a6, Ndufb9, Wsb1, Naca, Sptssa, Rps11, Ca2, Carnmt1, Sec61b, Eif4a2, Slc25a4, Ubald2, Calm1, Rps5, Atp5pb, Serpinb6a, Gm12481, Prl2c2, H2bc13, Tuba1a, Manf, Rps9, Cks2, Rps15a, E430024C06RIK,
Phb1, Myl9, Pin1, Sat1, Cripto, Psma6, Cox7a2, Thbs1, Lefty1, Rpl12, Gcsh, Idh1, Tnc, Grem1, Hint1, Dppa5a, Dstn, Dynlt3, Tvp23b, Ube2a, H2bc4, Rpl31, Rps27l, Col1a2, Prss23,
Gpx4, Morf4l1-ps1, Ran, Selenok, Tagln, Tbrg1, Lypla1, Gsto1, Lgals1, Vim, Gm3373, Rap1b, Ppib, Sparc, Mad2l1, Cnn2, Npl, Anxa1, LOC100504949, Znhit3, Abracl, Gm10335, S100a10, Upp1, Timp2,
Dppa3, Gabarapl2, Slc25a20

Down-regulated or lower (347):
Aamp, Actn4, Adprh, ADSS, AF067061, Aggf1, Ajuba, Ak2, Akap12, Akirin2, Akr1b1, Alyreffm10, Amd1, Anapc13, Anp32b, Anp32e, Apex1, Apoe, Aprt, Arhgap11a, Asns, Atic, Atp5f1a, Atp5pf, BC094435,
Bccip, Bmp4, Bms1, Bub1b, Caprin1, Ccna2, Cct2, Cct7, Ccz1, Cdc123, Cdc20, Cdc34, Cdc5l, Cdca8, Cdh1, Cdk11b, Cdt1, Cfdp1, Cfl1, Chchd10, Chchd2, Cox6b1, Cox8a, Cpsf1, Cse1l,
Cstf2t, Ctnna1, Ctnnb1, Ctnnbl1, Cwc22, Dcp2, Ddx17, Ddx39b, Ddx3x, Dek, Dhx16, Dhx9, Dnajc8, Dnmt3l, Dynlt1a, Eed, Eef1g, Eif1ad6, Eif3a, Eif3b, Eif3c, Eif3d, Eif3j1, Eif3k, Eif4a3,
Eif4b, Eno1b, Epb41l4a, Epop, Eras, Esf1, Exosc7, Ezh2, Fam169a, Farsb, Fbl, Fbxo15, Fbxo5, Fem1b, Fiz1, Ftl1, Ftl2-ps, Ftsj3, Fus, Gab1, Gars1, Gart, Glo1, Glul, Gm11847,
GM20253, Gm2710, Gm3150, Gm8615, Got1, Gsta4, Gtf2e2, Gtpbp4, H2ac23, Hat1, Hikeshi, Hirip3, Hk2, Hmces, Hnrnpa0, Hnrnpab, Hnrnpd, Hnrnpf, Hnrnpm, Hnrnpu, Hpf1, Hspa9, Hspb1, Hspd1, Iars1,
Ifitm1, Ifitm2, Ifitm3, Imp3, Ik, Impdh2, Incenp, Ints5, Ivns1abp, Jarid2, Kdm1a, Kif20a, Kif22, Klf2, Klf5, Krt18, Krt8, L1td1, Lap3, Ldha, Leo1, Lig1, Lin28a, Lmnb1, Ltbp4,
Ltv1, Lyar, Magoh, Manba, Mcm2, Mcm3, Mcm3ap, Mcm4, Mcm5, Mcm6, Mcm7, Mdh2, Mest, Mettl5, Mki67, Mkrn1, Morc1, Mrfap1, Mrpl18, Mrpl39, Mrpl42, Mrps18b, Msh2, Msh6, Mt1,
Mt2, Mtf2, Mthfd1, Mtx1, Myl12b, Mylpf, Mymx, Nanog, Nars1, Nasp, Ndufa6, Ndufs1, Nedd4, Nedd8, Nelfa, Nme1, Noct, Nolc1, Nop58, Nr0b1, Nsun2, Nucleolin, Nup107, Nup62, Nup93,
Ooep, Pabpc1, Park7, Parl, Parp1, Parp2, Pbdc1, Pcbp1, Pcna, Pdap1, Pdha1, Pfdn6, Pfkl, Pgam1, Phax, Phc1, Phf5a, Pim3, Pkm, Plk1, Plrg1, Pnp, Pnp2, Rpa2, Polr1c,
Polr2b, Polr2f, Polr2l, Pou5f1, Ppa1, Ppa2, Ppdpf, Ppid, Ppm1g, Ppp2r1a, Prmt5, Prpf19, Prpf8, Psat1, Psma2, Psmb7, Psrc1, Ptma, Lars1, Pum1, Pum3, Rabggtb, Ranbp1, Rars1, Rbbp7,
Rcc2, Rnps1, Rpa1, Rpl36a, Rplp1, Rps29, Rrm1, Rrm2, Rrs1, Rsl1d1, Ruvbl1, Ruvbl2, Rybp, Samm50, Sap30, Sars1, Tdh, Serbp1, Serf2, Sf3a3, Sf3b1, Sf3b5, Sfr1, Sgk1, Slc29a1,
Slc2a1, Slc2a3, Slc3a2, Slc7a3, Smarca5, Smc4, Snhg8, Snrpa, Snrpa1, Snrpg, Snrpn, Snx17, Snx3, Sod2, Sox2, Sp1, Srm, Srsf5, Ssr2, Ssrp1, Stip1, Stmn1, Stmn2, Stmp1, Sub1,
Supt16, Swi5, Tars1, Tcerg1, Tcl1, Tcstv2c, Tex10, Tfdp1, Tgif1, Thumpd1, Tipin, Tjp2, Tkt, Tmem131, Tmem230, Tomm6, Tpi1, Trap1a, Trim28, Trmt112, Tsc22d1, Tuba4a, Tubb5, U2af1, Ube2c,
Ubr5, Ubxn2a, Uchl3, Uqcrb, Usp1, Usp17la, Usp39, Usp7, Utp20, Utp3, Vcp, Vdac2, Washc5, Wdr3, Wdr43, Wdr82, Xpnpep1, Xrcc5, Zc3h15, Zfp42, Zfp982, Zscan4a
